CPC008 PC3 6H-ncgc00182378-01-10.0
Homo sapiens, Enrichr library LINCS L1000 Chem Pert

Set type: genes differentially expressed after treatment with a drug or compound
Resource: https://clue.io/

Up-regulated or higher (35):
- ADH5 (alcohol dehydrogenase 5 (class III), chi polypeptide)
- AMZ2 (archaelysin family metallopeptidase 2)
- ANKRD12 (ankyrin repeat domain 12)
- ATAD2 (ATPase family AAA domain containing 2)
- BSPRY (B-box and SPRY domain containing)
- CD81 (CD81 molecule)
- CDHR1 (cadherin related family member 1)
- CEP97 (centrosomal protein 97)
- CLN3 (CLN3 lysosomal/endosomal transmembrane protein, battenin)
- DECR2 (2,4-dienoyl-CoA reductase 2)
- DICER1 (dicer 1, ribonuclease III)
- DNAI2 (dynein axonemal intermediate chain 2)
- DTL (denticleless E3 ubiquitin protein ligase adapter)
- EP300 (EP300 lysine acetyltransferase)
- ERLIN1 (ER lipid raft associated 1)
- FOXC2 (forkhead box C2)
- HEBP1 (heme binding protein 1)
- HLF (HLF transcription factor, PAR bZIP family member)
- HLTF (helicase like transcription factor)
- HSP90B1 (heat shock protein 90 beta family member 1)
- HSPH1 (heat shock protein family H (Hsp110) member 1)
- IGHM (immunoglobulin heavy constant mu)
- LYRM1 (LYR motif containing 1)
- MELK (maternal embryonic leucine zipper kinase)
- NREP (neuronal regeneration related protein)
- PHGDH (phosphoglycerate dehydrogenase)
- PRB1 (proline rich protein BstNI subfamily 1)
- PTK2B (protein tyrosine kinase 2 beta)
- RITA1 (RBPJ interacting and tubulin associated 1)
- SLC27A3 (solute carrier family 27 member 3)
- SMC1A (structural maintenance of chromosomes 1A)
- STIMATE (STIM activating enhancer)
- SYNGR3 (synaptogyrin 3)
- YIPF1 (Yip1 domain family member 1)
- ZNF586 (zinc finger protein 586)

Down-regulated or lower (26):
ATF1, BAHCC1, BCL6, C10orf95, CACNB1, CCNC, CHML, DLEC1, DTNA, DYRK1B, HBS1L, HNRNPH3, IKBKB, ITM2B, MST1R, NOS3, OR7C1, P2RY2, PPP1R7, TMEM106C, USP6NL, ZNF783, ZNF79, ZNHIT2, ZNHIT6,
ZSCAN12
